Set: CCR10
Species: Homo sapiens
Database: Harmonizome dataset CM4AI KOLF21J CRISPRi Gene Perturbation Atlas
Description: chemokine (C-C motif) receptor 10. Chemokines are a group of small (approximately 8 to 14 kD), mostly basic, structurally related molecules that regulate cell trafficking of various types of leukocytes through interactions with a subset of 7-transmembrane, G protein-coupled receptors. Chemokines also play fundamental roles in the development, homeostasis, and function of the immune system, and they have effects on cells of the central nervous system as well as on endothelial cells involved in angiogenesis or angiostasis. Chemokines are divided into 2 major subfamilies, CXC and CC, based on the arrangement of the first 2 of the 4 conserved cysteine residues; the 2 cysteines are separated by a single amino acid in CXC chemokines and are adjacent in CC chemokines. CCR10 is the receptor for CCL27 (SCYA27; MIM 604833); CCR10-CCL27 interactions are involved in T cell-mediated skin inflammation (Homey et al., 2002 [PubMed 11821900]).[supplied by OMIM, Mar 2008] (NCBI Entrez Gene Database, 2826)
Set type: gene perturbation
Association: gene-gene perturbation associations by differential expression of gene A following perturbation of gene B
Measurement: gene expression by RNA-seq

Increased expression (234):
ETV2 POTEF GJA9 SLC24A1 PTGDS FNDC1 ARHGAP15 WNT9B FRAT1 HTR1E KLHL31 AGBL4 TMPRSS11D ABCG4 TRIM73 GPR20 WLS TMEM121 WT1 OR10A2 PCDHB4 AOC1 SLC2A9 CD248 SPATA16
CXorf58 PPA2 ACP4 ADAM11 MEX3D MAGEA6 THAP11 OLIG3 BSND DEFB131B TNNI1 BBIP1 KLRK1 OR2AT4 SIX2 SIX1 DUSP29 IL4I1 ALDH7A1 FGF21 NPAP1 SLC26A1 HGD HES7 H2BW2
DNAAF19 SMIM5 KCNE2 TTLL8 CLEC5A PHYHIPL LONRF3 S100A5 CDKN2B LY6S-AS1 FABP12 PAX2 PAX5 SLC22A13 LRG1 OLFM4 SFXN3 H4C15 MFAP4 CABCOCO1 SLC2A2 LRRN4CL DLK1 OPRM1 ARMC12
PROP1 CYP2S1 SAA2 CLDN23 SAPCD1 ZG16B GATA3 DUSP2 PAPOLB PROZ DOK2 SQOR ALX4 HTR3E AANAT ARL14EPL CCR3 PIWIL1 OLAH OR2J1 TNFRSF18 H4C1 TRIM60 GPRASP3 LCMT1
RS1 RGS9BP UROC1 GIPC3 FAM186A C1QTNF9 PRRT4 KLRF1 RNF113B BHLHA9 TLR7 TNFRSF11B NHLRC4 KLHL35 GDE1 DMRTC1 BARHL2 DES LRRC32 STAB1 DUSP26 FRZB PALMD ZSCAN4 UBQLNL
C11orf91 CSF3R WDFY4 DUOXA1 SLC51B CD8A TMEM86A CMPK2 AMER2 DDX4 NUTM2B CROCC2 SUN3 CXCR6 GCOM1 CAMK2B HTR1B NLGN1 CA5A LHX5 CD27 MOG GPR150 RIN1 KCNA5
ARHGAP40 UTS2R KLK3 SLC52A1 NIPAL4 CPA4 PCDHGA3 PCDHGA2 DSC1 PCDH12 KLK11 KLK12 EGR2 C10orf105 PSMA8 SDSL LVRN MNX1 ACAD8 FCGR3B STEAP4 GAD1 EMCN EXOC7 FXYD3
NPR3 SPDEF TPH1 DEAF1 PROM2 CCDC83 DCST2 NRGN PRR22 ANXA1 ATOH8 LGALS2 CPLX1 GREM1 ATP1A4 HMG20B AHSG RP1 CYP27B1 SP6 KRT72 GGN CSNK2A2 PADI4 TM7SF2
CFAP52 WNK1 CYB561D1 NPY RPP38 NTNG2 WBP1 HGH1 ARVCF ID2 BABAM1 ADGRG3 RPL37A CUEDC2 ACVR1B MYO16 AHSP GNL3 LYPD6 CSKMT ICE2 H2AJ CHRNA7 RSL24D1 C19orf44
ERVMER34-1 ZNF283 SEC61B VPS39 ZNF646 FLAD1 MSANTD7 PDLIM7 SREK1IP1

Decreased expression (113):
RNF25, HEY1, KIRREL2, TLR2, KCNK10, SLC35F4, VAMP5, ANKRD7, KIAA2012, NRSN1, SMCO2, ADAM33, POPDC3, CAPN11, PCDHA6, PTPRQ, CBR3, HMGCLL1, PLEKHG4, TECTA, PDE7B, SNX4, CIITA, LRRC56, TBX15,
CTRL, CPB2, AKAP13, NUDCD1, NMB, LURAP1L, ENPP3, TGM2, CCDC169, GJD3, PKNOX1, SFRP5, TMEM196, ANO9, CALY, STAT4, GPC3, SLC25A34, FAIM2, GALNT17, C13orf42, ADGRB2, SMPD3, ADM5, KMO,
TTBK1, DKK2, ZNF24, RAP1A, SEMA3G, DAPK2, ISOC2, POU6F2, DGCR2, POGLUT2, KCNG2, EDNRA, RAB24, SH3BGR, FAM167B, NFKB2, HLA-F, PHC2, ZRANB3, DGKD, TTLL4, SPTAN1, RNF43, CBLL1, PRR3,
PARP8, CNTNAP3B, PGBD4, SPATS2, GLIPR2, TMEM8B, OTUD7B, NSFL1C, FASTKD2, MUC4, ZNF395, GRIA1, ANXA3, ESRRG, EDC4, ZNF296, GANAB, SGK2, ELP3, GAPVD1, RRP12, DMGDH, MAP7D3, TNS3, ZBTB45,
PICK1, MZF1, KLF11, C4orf51, AGFG2, GNL3L, SDR39U1, COG5, AKAP6, CLYBL, MBTD1, ABRACL, SLC60A2
